FOXF1
Homo sapiens, Harmonizome dataset CM4AI KOLF21J CRISPRi Gene Perturbation Atlas

Set type: gene perturbation
Association: gene-gene perturbation associations by differential expression of gene A following perturbation of gene B
Measurement: gene expression by RNA-seq

Increased expression (278):
EGR2, SHISA7, CYP4Z1, SPDYE2B, HCRTR1, OR51M1, RASA4B, BDKRB2, STARD6, SPDYE6, TNFSF15, BARX2, USP50, INSRR, RELN, TIE1, TTC16, HSPB9, RORC, OR52P1, UPK3B, FAM161B, LHX6, C7orf57, SLC5A9,
TTC22, CHADL, H4C1, HLX, HRH4, SCG2, WDR87, XAF1, SERPINA11, GLYAT, MYO7B, ZNF503, MAGEA2, TREM2, HYAL4, SRMS, UMOD, KCNJ5, LGI1, LRRIQ4, SPINK13, KRT72, B3GNT8, BFSP2, TRPC5OS,
KLLN, PRR22, KIF2B, CX3CR1, MORN5, GJB4, DMRTC1B, GFAP, GYPB, ADAD1, THRSP, TRPV5, HAS1, B3GALT2, STEAP4, TMPRSS11A, LINC02268, CNNM1, BNC1, SPEM1, ELOVL3, TMIGD1, APOBEC3H, OR56B2, GPR85,
LRRC73, OR10AG1, RAX2, LTB4R2, OTOF, LRRC8C-DT, CIMAP1D, EZHIP, H2BW1, DEFB131B, H2BC3, ELOA2, SPACDR, PLAAT2, PTH1R, FMR1NB, IL7R, ALG10B, PTPRH, KLHL33, NKX2-4, COX7A1, SCRT1, FPR2, TBX20,
SLC22A14, TPRKB, PLVAP, TUBA3E, CCDC17, TRIM67, ATP2B3, SLC9A3, SH3TC2, TPTE, AWAT1, MSX1, NR1I3, CATSPER3, ANXA13, WNT11, SIX1, CGB7, DMRT2, MYF5, INSM1, GPR65, PRTN3, NACA2, RPA4,
PCDHGB1, HSD11B1, TP53AIP1, APOD, PDZRN4, PRSS54, TRIM29, LRRC74B, EDN3, HTR1B, CLDN34, NUPR1, KCNN4, CNGB3, PAGE2, ZCCHC12, TEX29, WFDC5, CYP2A6, NOX1, ODC1, C11orf96, BSPH1, CST1, CST7,
ZPBP, MSMP, CD86, STAP1, ARGFX, PSMA8, IL23R, COL12A1, ERVV-2, CHTF8, NXF3, RAB6C, LRRC24, SLITRK6, GSTT2B, TSPAN19, PCDHGA11, BTG4, CASQ2, PMCH, ADCY4, PPY, KLHDC1, PRAP1, MAGEA12,
EMCN, PHOX2A, LEP, PYGO1, NOC4L, KIF11, ACTR1B, SCN2A, LDLRAD4, NIBAN3, RAB2A, GTPBP4, NAE1, DCXR, THAP10, MLF2, COMMD7, RAB33B, AJAP1, MED22, HJURP, KCNQ3, HLA-F, RGS19, GATD1,
CRACR2B, GNAI3, TMEM126A, KDM2A, CKB, HAX1, AOX1, CNPY4, PSMD3, VPS28, NEDD8, ZNF768, ATP6V1F, SEC61A1, GATA2, OAS3, SLC22A3, SNX31, EVPLL, PRNP, SHC2, LIN28B, PXDC1, VSTM2L, FRMPD1,
SPDYA, ADAM21, ZNF396, MC1R, RRBP1, VWC2L, TUBA3D, RGPD6, ACOX1, TMEM31, TMEM213, YPEL4, ZNF684, SNAI1, TMEM9, PCBP3, PSMB6, IPO13, SKA3, BRD1, MELTF, TNRC6B, LZTR1, PHF7, WASL,
TRMT1L, CENPV, ZNF652, CDK5RAP1, AKR1E2, SRRD, TAB3, SNRPN, STX1A, RNF185, ZNF593, MTHFR, LARS2, HTR1A, NOL8, MCRIP1, DHX58, PRR16, EZR, TBC1D9B, ARMC3, GPX8, MRPS10, GLT8D1, TMEM144,
KIF13A, MMP26, GHITM

Decreased expression (133):
- CEL (carboxyl ester lipase)
- ZNF524 (zinc finger protein 524)
- S1PR1 (sphingosine-1-phosphate receptor 1)
- GABRR2 (gamma-aminobutyric acid type A receptor subunit rho2)
- HIPK2 (homeodomain interacting protein kinase 2)
- RUMY3 (RUMY family member 3)
- ZNF98 (zinc finger protein 98)
- IL1A (interleukin 1 alpha)
- ZMAT5 (zinc finger matrin-type 5)
- CCDC68 (coiled-coil domain containing 68)
- MYO16 (myosin XVI)
- HTR4 (5-hydroxytryptamine receptor 4)
- ATOH7 (atonal bHLH transcription factor 7)
- GH1 (growth hormone 1)
- VTCN1 (V-set domain containing T cell activation inhibitor 1)
- CGGBP1 (CGG triplet repeat binding protein 1)
- BRICD5 (BRICHOS domain containing 5)
- CYSRT1 (cysteine rich tail 1)
- KYNU (kynureninase)
- GABRA4 (gamma-aminobutyric acid type A receptor subunit alpha4)
- MIP (major intrinsic protein of lens fiber)
- GOLGA6L7 (golgin A6 family like 7)
- MAP1A (microtubule associated protein 1A)
- CLDN18 (claudin 18)
- SGCG (sarcoglycan gamma)
- PRSS22 (serine protease 22)
- CLCF1 (cardiotrophin like cytokine factor 1)
- ITGAL (integrin subunit alpha L)
- PENK (proenkephalin)
- AMH (anti-Mullerian hormone)
- ADGRG3 (adhesion G protein-coupled receptor G3)
- HEPHL1 (hephaestin like 1)
- ACSL6 (acyl-CoA synthetase long chain family member 6)
- PIWIL3 (piwi like RNA-mediated gene silencing 3)
- LRRK2 (leucine rich repeat kinase 2)
- H3-7 (H3.7 histone (putative))
- SUGT1 (SGT1 assembly cochaperone of MIS12 kinetochore complex)
- TTC21A (tetratricopeptide repeat domain 21A)
- ZC3H11A (zinc finger CCCH-type containing 11A)
- TFAP2C (transcription factor AP-2 gamma)
- GORAB (golgin, RAB6 interacting)
- OPN1SW (opsin 1, short wave sensitive)
- SHOC1 (shortage in chiasmata 1)
- ZNF699 (zinc finger protein 699)
- ZNF827 (zinc finger protein 827)
- PET100 (PET100 cytochrome c oxidase chaperone)
- L1TD1 (LINE1 type transposase domain containing 1)
- CASZ1 (castor zinc finger 1)
- OVCH2 (ovochymase 2)
- TRDN (triadin)
- RSPO2 (R-spondin 2)
- KCNK2 (potassium two pore domain channel subfamily K member 2)
- TACSTD2 (tumor associated calcium signal transducer 2)
- IGSF6 (immunoglobulin superfamily member 6)
- TSBP1 (testis expressed basic protein 1)
- ZNF527 (zinc finger protein 527)
- H2BC4 (H2B clustered histone 4)
- CACNG2 (calcium voltage-gated channel auxiliary subunit gamma 2)
- BARX1 (BARX homeobox 1)
- NOL3 (nucleolar protein 3)
- ST7L (suppression of tumorigenicity 7 like)
- TBC1D23 (TBC1 domain family member 23)
- AADAT (aminoadipate aminotransferase)
- ACTA2 (actin alpha 2, smooth muscle)
- RANBP17 (RAN binding protein 17)
- CPM (carboxypeptidase M)
- KIAA0753 (KIAA0753)
- CS (citrate synthase)
- POLK (DNA polymerase kappa)
- C1QTNF2 (C1q and TNF related 2)
- PEX7 (peroxisomal biogenesis factor 7)
- CCKBR (cholecystokinin B receptor)
- STK3 (serine/threonine kinase 3)
- GSS (glutathione synthetase)
- ADAMTS4 (ADAM metallopeptidase with thrombospondin type 1 motif 4)
- MCOLN2 (mucolipin TRP cation channel 2)
- RAB18 (RAB18, member RAS oncogene family)
- NEO1 (neogenin 1)
- FLYWCH1 (FLYWCH-type zinc finger 1)
- KLC1 (kinesin light chain 1)
- PRKACA (protein kinase cAMP-activated catalytic subunit alpha)
- CLPX (caseinolytic mitochondrial matrix peptidase chaperone subunit X)
- MYCBP2 (MYC binding protein 2)
- FAM53A (family with sequence similarity 53 member A)
- UACA (uveal autoantigen with coiled-coil domains and ankyrin repeats)
- SMARCA2 (SWI/SNF related BAF chromatin remodeling complex subunit ATPase 2)
- NCAPD2 (non-SMC condensin I complex subunit D2)
- BCAS2 (BCAS2 pre-mRNA processing factor)
- NAP1L3 (nucleosome assembly protein 1 like 3)
- NUTM1 (NUT midline carcinoma family member 1)
- NEFM (neurofilament medium chain)
- TECTA (tectorin alpha)
- KCTD16 (potassium channel tetramerization domain containing 16)
- SPACA9 (sperm acrosome associated 9)
- ITPKC (inositol-trisphosphate 3-kinase C)
- MED29 (mediator complex subunit 29)
- AKAP11 (A-kinase anchoring protein 11)
- CDK2AP1 (cyclin dependent kinase 2 associated protein 1)
- MAP3K2 (mitogen-activated protein kinase kinase kinase 2)
- ZFAND2A (zinc finger AN1-type containing 2A)
- MRS2 (magnesium transporter MRS2)
- C11orf98 (chromosome 11 open reading frame 98)
- PRR7 (proline rich 7, synaptic)
- GPATCH8 (G-patch domain containing 8)
- NPY5R (neuropeptide Y receptor Y5)
- MAGI2 (membrane associated guanylate kinase, WW and PDZ domain containing 2)
- RO60 (Ro60, Y RNA binding protein)
- ECRG4 (ECRG4 augurin precursor)
- BRIP1 (BRCA1 interacting DNA helicase 1)
- ACER2 (alkaline ceramidase 2)
- ARHGEF9 (Cdc42 guanine nucleotide exchange factor 9)
- NCAM1 (neural cell adhesion molecule 1)
- SPG7 (SPG7 matrix AAA peptidase subunit, paraplegin)
- POM121C (POM121 transmembrane nucleoporin C)
- ZNF277 (zinc finger protein 277)
- RPL37A (ribosomal protein L37a)
- MTRF1 (mitochondrial translation release factor 1)
- CREBZF (CREB/ATF bZIP transcription factor)
- CPT1C (carnitine palmitoyltransferase 1C)
- BTD (biotinidase)
- SPAST (spastin)
- DBR1 (debranching RNA lariats 1)
- DYNLT1 (dynein light chain Tctex-type 1)
- NISCH (nischarin)
- RAPGEFL1 (Rap guanine nucleotide exchange factor like 1)
- TPM3 (tropomyosin 3)
- SCRN2 (secernin 2)
- SNX27 (sorting nexin 27)
- LIME1 (Lck interacting transmembrane adaptor 1)
- NUP214 (nucleoporin 214)
- ATG14 (autophagy related 14)
- SLC35F1 (solute carrier family 35 member F1)
- STS (steroid sulfatase)
